Set: PHA-793887
Species: Homo sapiens
Database: Enrichr library LINCS L1000 Chem Pert Consensus Sigs
Set type: genes differentially expressed after treatment with a drug or compound
Resource: https://maayanlab.cloud/sigcom-lincs/#/Download

Up-regulated or higher (239):
CD52, COL4A1, DVL1, TNFRSF10B, ADO, G6PD, MXRA7, POSTN, AKR1C3, SERPINA3, NSMF, CD93, ABAT, POLR2L, RAMP1, DYNLT1, SPON1, ACOT7, SATB2, SERPINE2, CCL20, TGFA, PLEKHB2, ELK3, SPINK2,
AKR7A2, IDH3A, SDF4, KRT16, RER1, ETFB, TMEM158, HSPA4L, SPATS2L, POMGNT1, SNX10, AREG, RNF11, TM4SF1, RNF43, MICAL1, KAT2B, PNMA1, GLIPR1, IFT57, PTPRN2, S100A10, FASTKD1, TRIP12, ODC1,
CYP2J2, PON2, ANXA5, CCDC92, MECOM, HOPX, ZMPSTE24, S100A7, MTCL1, P4HTM, ITGA3, FJX1, LPCAT4, CXCL11, TAP1, TKTL1, RXYLT1, TMEM50B, CXCL14, CDC42, SEL1L3, SESN1, PCDH17, MAP4K4, LDOC1,
GGT1, SORD, OPN3, PRDX4, DSP, AKR7A3, RAB5IF, PCSK6, TGFB2, KRT18, ACSL3, PI3, SDC4, JAG1, CORO1C, REG1A, LAMB2, ACAA1, FHL1, EIF4G3, LRP10, CIAO1, STN1, ANKRD10, NADK,
PRR7, EXT2, PAGE4, TCTA, ZNHIT1, EIF1AY, HSPB8, IRAK1, COL11A1, SPARCL1, MLF1, STX12, SOX9, TGM2, CDCP1, MAPK1, GALNT11, CAMK1, RAP1GDS1, BCAP29, RAB11FIP1, FUCA1, UQCR11, DPM3, SERPINI1,
ATP6V0D1, SLC22A5, NACC2, TSPAN1, GOLM1, TIMM17A, ADAM9, GSTT1, RNF128, EXOSC4, CETN2, ABCC1, CHST15, TNFRSF12A, WWC1, CEMIP2, LGALS4, ADIRF, ATP1B3, REG3A, FZD6, IL32, NDUFAF3, CYFIP1, ABCG2,
FABP4, RHOC, FLNA, ACOT9, CTTN, A2M, KRT8, IFI27, CLTB, PDZK1IP1, MICAL2, FOXJ3, RGS5, OAZ3, SMAD3, PRAME, EPCAM, TIGAR, CPE, PLOD2, FAM162A, RIT1, GUK1, TSPAN4, ISG15,
PIEZO1, IRF8, PRSS3, WSB2, SPATA20, COL4A2, AGT, UCHL3, TP53I3, CKB, PPIC, PNKP, CCL5, NBL1, CD151, VAMP3, EMC7, TPD52, PPFIA1, CKLF, PLCB3, PIGG, ARHGEF3, CTSE, PGC,
GSTM3, PRKCZ, MYCBP, ATP6AP1, TMCO1, ITGAV, STK39, CAPZB, BCAP31, RBP1, STK17A, EMC3, ETFA, CHPF, ITGB7, ZFR, EDNRA, F2RL1, BAG2, PRKACB, REEP5, SERPINB6, ANOS1, CLU, LAMA5,
AKR1B10, PALLD, NME1, ITFG1, SLC12A7, CHSY1, PHLDA2, ATP6V1D, PVALB, XPNPEP1, ATP6V0E2, SDC3, CYB5R1, KCNJ16

Down-regulated or lower (238):
LMNB1, PRG2, CXCL12, DPYD, HAL, KAT5, PAN2, PRIM1, SORBS2, HSPA2, DEPDC1, PSRC1, DLGAP5, KRT5, TP63, SLC43A1, HOXC10, HERPUD1, KCNS3, HOXB2, NUPR1, RAD51AP1, ASPM, SYNE2, EIF3F,
PSAT1, DLK1, HOXC6, PLCXD1, CHEK2, CITED2, KIF23, HMMR, DEPTOR, APOBEC3B, ARMCX1, FOXM1, NCAPG2, CDKN3, KIF20A, SCGB2A1, LRIG1, CENPE, ELANE, IRS2, AURKB, RGS2, CENPU, TPBG, NPM1,
JADE2, STAR, HAS2, KIF4A, PIP, CCNF, JARID2, HMGB3, PLIN2, LTF, KIF18B, EIF4B, BRCA1, HJURP, SERPINB2, AUTS2, CDCA3, PCLAF, C2CD5, BNIP3L, EEF1D, OLFML3, TSC22D3, KRT15, PNRC1,
APEX1, TCEA1, HNRNPA1, GSTZ1, GPNMB, PLAAT4, RBMX, PQBP1, GTPBP8, C1RL, HDAC6, MID1IP1, CTDSPL, C7, CKS2, BUB1, RNASEH2A, LUM, MAT2B, PRC1, TROAP, C4BPA, CDKN1B, CD14, MCM5,
NCAPG, EIF5, PCNA, SASH1, CDC25B, ZC3H4, PUF60, PRTN3, KIFC1, OXA1L, KIF11, TCN1, HSPA8, TRIM29, RHOBTB3, ARG1, CCNB2, YKT6, MKI67, MTHFD2, HAUS4, CTH, NUSAP1, NASP, PHGDH,
RACGAP1, XBP1, DDIT3, UGP2, KIF14, ERP29, STMN1, AURKA, CDK1, PARP2, NOP53, ATF4, TAF5, PPP1R15A, SMC1A, HNRNPH3, OIP5, MS4A3, ST3GAL6, ARHGAP32, FOXO4, CDT1, NRN1, KIF15, GRB14,
UBE2C, TMPO, PBK, MCM2, TOP2A, ADGRG2, SPC25, PLK1, CADPS2, SMC4, NAV2, FST, GTSE1, CCNA2, HMGB1, IGBP1, S100A12, CIT, CDC20, VRK1, CAPN3, DDIT4, SIRT1, NOTCH2NLA, NCAPD2,
NDC80, HNRNPA0, RAD21, RNF130, MAN1C1, TRMT5, MKNK2, APOD, SCGB1D2, CEP55, FBXO5, NCAPH, TGFBR3, CENPF, HMGB2, SRSF3, GAS1, CASC3, PTTG1, TLE4, EFEMP1, DCN, CLC, BCLAF1, ATP5MC2,
HMGCR, INSIG1, ESPL1, TRIB3, GABRP, BTG1, POLE2, CHAC1, TACC3, CBS, GNE, SCGB2A2, FUS, NUCKS1, LY6E, TGIF1, UXT, IMPDH2, ANP32E, GPSM2, AQP3, SORL1, ZNF586, TUBB, PIMREG,
DHFR, CDCA4, SLC25A6, TTK, GADD45B, SLC38A2, SPAG5, CDCA8, PDP1, LPAR1, TPX2, TFAP2C, NEK2
